# CPC008 PC3 24H-BRD-K14609189-10.0

Organism: Homo sapiens
Source: Enrichr library LINCS L1000 Chem Pert
Set type: genes differentially expressed after treatment with a drug or compound
Resource: https://clue.io/

Up-regulated or higher (26):
ANGEL2, ANKRD12, APMAP, BCLAF1, CD81, CDC14B, CEP76, DYRK1B, EDEM1, ENPP1, GNA11, HEBP1, HLA-DRA, HLF, HLTF, HTR5A, IDH3A, ISG20, NEU2, NTS, P2RY14, P2RY2, PPFIBP2, PPIA, RBCK1,
UBR7

Down-regulated or lower (11):
- AMACR (alpha-methylacyl-CoA racemase)
- AURKA (aurora kinase A)
- BHLHE40 (basic helix-loop-helix family member e40)
- CACNB2 (calcium voltage-gated channel auxiliary subunit beta 2)
- CRB1 (crumbs cell polarity complex component 1)
- DR1 (down-regulator of transcription 1)
- FOXG1 (forkhead box G1)
- IKBKE (inhibitor of nuclear factor kappa B kinase subunit epsilon)
- MAPKAPK2 (MAPK activated protein kinase 2)
- NTRK2 (neurotrophic receptor tyrosine kinase 2)
- RECK (reversion inducing cysteine rich protein with kazal motifs)
